CPC006 SKLU1 6H-jjt-705-79.44
Homo sapiens, Enrichr library LINCS L1000 Chem Pert

Set type: genes differentially expressed after treatment with a drug or compound
Resource: https://clue.io/

Up-regulated or higher (76):
KBTBD11, JAG1, TM4SF1, LMX1B, NR0B2, PSD4, NOX4, GATM, ANO3, TJAP1, LOC100507009, ZRSR2, ZNF839, CXXC1, IPO7, NR3C1, KDM3A, NPR2, NR0B1, ADGRL4, DYRK2, BCAN, TAPBPL, KDM4A, LHCGR,
DYRK1B, PPP2R5C, CTSB, NPAS1, KLHL26, ZKSCAN5, CHRNA5, CYB561, CALU, NPM1, TDRD3, GATA2, SHTN1, CLIP1, NRG1, SLC35A1, RAD50, CMAS, RGS9, ZNRF4, NRP1, IL13RA1, MLEC, ZZZ3, CCNH,
CFTR, IL22RA1, PGM5, KLHL9, ASF1A, WFDC8, MVB12B, TPSB2, INAVA, JAK2, NT5C, LGALS8, ZZEF1, TBC1D1, ZNHIT1, ZP2, IGFBP1, ZNF84, YIPF1, POLR1HASP, ADAMTS8, YRDC, ECD, CHPT1, DHRS7,
NOX1

Down-regulated or lower (53):
A1CF, ABCC6, ABCG1, ACTR5, ADAMTS2, ADGRB1, ADSL, AGPAT1, ARHGAP35, ASIC2, ASMT, ATP9B, AVIL, BAP1, BCR, CAPN6, CD200, CEP43, CNOT8, COCH, CPS1, CYP4F11, DBP, DCTN3, DMPK,
DNAH17, DNTTIP2, DOCK6, GATA3, GLI3, GNG11, GREM2, HRH3, IFI44L, IGF2BP2, IGF2R, KDSR, MAPKBP1, MIF, NALF2, NCK2, PDE4DIP, PMP22, PMPCA, PNLIPRP2, PRB1, PYGL, RAI14, RARB, ST3GAL6,
STX1A, TMEM109, TRMT5
